Organism: Homo sapiens
Source: Enrichr library LINCS L1000 Chem Pert
Set type: genes differentially expressed after treatment with a drug or compound
Resource: https://clue.io/

Up-regulated or higher (59):
AAGAB ADH5 ALDH3A1 ALG12 ALG8 ALOX5AP ANGPT2 AP3S2 APBA1 AQP1 ARIH1 ASMTL ATP11A ATP2B1 BAHCC1 BCR C1orf35 CAPG CARMIL1 CCR9 CDC40 CDH3 CYP51A1 DGKE DKK3
ENDOU EPOR FAM149B1 HTR5A IL13RA1 ITGA7 ITGB1BP1 JPT2 KAT7 KHDRBS3 KLRC3 LAP3 NPRL3 PATJ PRDM16 PRY SH3BP5 SLC14A2 SLC5A6 SMYD3 SUB1 TALDO1 TANC2 TBC1D1 TCF12
UTP14A ZNF148 ZNF783 ZNF787 ZNF79 ZNHIT2 ZNHIT3 ZNHIT6 ZSCAN12

Down-regulated or lower (51):
- ATP6V0E1 (ATPase H+ transporting V0 subunit e1)
- GPAA1 (glycosylphosphatidylinositol anchor attachment 1)
- AKR1C1 (aldo-keto reductase family 1 member C1)
- SGF29 (SAGA complex associated factor 29)
- OXCT1 (3-oxoacid CoA-transferase 1)
- BMP15 (bone morphogenetic protein 15)
- CMAS (cytidine monophosphate N-acetylneuraminic acid synthetase)
- DHRS2 (dehydrogenase/reductase 2)
- ERG (ETS transcription factor ERG)
- MELK (maternal embryonic leucine zipper kinase)
- GABRA4 (gamma-aminobutyric acid type A receptor subunit alpha4)
- KRT31 (keratin 31)
- IFI44L (interferon induced protein 44 like)
- TBC1D31 (TBC1 domain family member 31)
- CLEC16A (C-type lectin domain containing 16A)
- ISL1 (ISL LIM homeobox 1)
- HEATR1 (HEAT repeat containing 1)
- CLN3 (CLN3 lysosomal/endosomal transmembrane protein, battenin)
- CD69 (CD69 molecule)
- TGFBR2 (transforming growth factor beta receptor 2)
- HSPH1 (heat shock protein family H (Hsp110) member 1)
- APEH (acylaminoacyl-peptide hydrolase)
- SLC25A16 (solute carrier family 25 member 16)
- ARTN (artemin)
- DR1 (down-regulator of transcription 1)
- GAP43 (growth associated protein 43)
- DDR1 (discoidin domain receptor tyrosine kinase 1)
- DPYD (dihydropyrimidine dehydrogenase)
- CASP10 (caspase 10)
- NMT1 (N-myristoyltransferase 1)
- BBS9 (Bardet-Biedl syndrome 9)
- CAPN1 (calpain 1)
- AGGF1 (angiogenic factor with G-patch and FHA domains 1)
- CD164 (CD164 molecule)
- CDC45 (cell division cycle 45)
- IARS2 (isoleucyl-tRNA synthetase 2, mitochondrial)
- BABAM2 (BRISC and BRCA1 A complex member 2)
- COL2A1 (collagen type II alpha 1 chain)
- HCG4B (HLA complex group 4B)
- RAB11B (RAB11B, member RAS oncogene family)
- TMEM267 (transmembrane protein 267)
- EIF1AX (eukaryotic translation initiation factor 1A X-linked)
- GOLGB1 (golgin B1)
- BEX4 (brain expressed X-linked 4)
- DOCK9 (dedicator of cytokinesis 9)
- AMOT (angiomotin)
- HHEX (hematopoietically expressed homeobox)
- CETP (cholesteryl ester transfer protein)
- KPLCE (KPRP N-terminal and LCE C-terminal like protein)
- ANKRD12 (ankyrin repeat domain 12)
- CD81 (CD81 molecule)

Set: CPC009 HEPG2 6H-vu0415533-1-10.0
